Gene list: BRD-K21161559
Species: Homo sapiens
Database: Harmonizome dataset LINCS L1000 CMAP Chemical Perturbation Consensus Signatures
Set type: small molecule perturbation
Association: gene-small molecule associations by differential expression of gene following small molecule perturbation
Measurement: gene expression by L1000 assay

Increased expression (47):
- HS2ST1 (heparan sulfate 2-O-sulfotransferase 1)
- SYNGR3 (synaptogyrin 3)
- SNAP23 (synaptosome associated protein 23)
- EEF1A1 (eukaryotic translation elongation factor 1 alpha 1)
- SEMA4G (semaphorin 4G)
- KRABD4 (KRAB domain containing 4)
- DPM3 (dolichyl-phosphate mannosyltransferase subunit 3, regulatory)
- C22orf31 (chromosome 22 open reading frame 31)
- RPS5 (ribosomal protein S5)
- PAICS (phosphoribosylaminoimidazole carboxylase and phosphoribosylaminoimidazolesuccinocarboxamide synthase)
- CREBZF (CREB/ATF bZIP transcription factor)
- CA12 (carbonic anhydrase 12)
- ACYP1 (acylphosphatase 1)
- CNTRL (centriolin)
- NOTCH4 (notch receptor 4)
- PKLR (pyruvate kinase L/R)
- PTDSS1 (phosphatidylserine synthase 1)
- WASHC4 (WASH complex subunit 4)
- MTR (5-methyltetrahydrofolate-homocysteine methyltransferase)
- ATOX1 (antioxidant 1 copper chaperone)
- SAT1 (spermidine/spermine N1-acetyltransferase 1)
- PIP4K2A (phosphatidylinositol-5-phosphate 4-kinase type 2 alpha)
- EPB41L2 (erythrocyte membrane protein band 4.1 like 2)
- APOLD1 (apolipoprotein L domain containing 1)
- DUSP10 (dual specificity phosphatase 10)
- ARHGEF15 (Rho guanine nucleotide exchange factor 15)
- CHPT1 (choline phosphotransferase 1)
- EXOC7 (exocyst complex component 7)
- ZP2 (zona pellucida glycoprotein 2)
- TNFRSF10B (TNF receptor superfamily member 10b)
- TSPAN5 (tetraspanin 5)
- ADAM9 (ADAM metallopeptidase domain 9)
- TSHR (thyroid stimulating hormone receptor)
- SLC12A7 (solute carrier family 12 member 7)
- ZDHHC14 (zDHHC palmitoyltransferase 14)
- UVRAG (UV radiation resistance associated)
- ATP5MC1 (ATP synthase membrane subunit c locus 1)
- HOXA6 (homeobox A6)
- SHQ1 (SHQ1, H/ACA ribonucleoprotein assembly factor)
- ADRB1 (adrenoceptor beta 1)
- ELK1 (ETS transcription factor ELK1)
- VSTM4 (V-set and transmembrane domain containing 4)
- RPL34 (ribosomal protein L34)
- FJX1 (four-jointed box kinase 1)
- AVL9 (AVL9 cell migration associated)
- TFB1M (transcription factor B1, mitochondrial)
- OVGP1 (oviductal glycoprotein 1)

Decreased expression (69):
- ABCF1 (ATP binding cassette subfamily F member 1)
- PAFAH1B1 (platelet activating factor acetylhydrolase 1b regulatory subunit 1)
- WHR1 (winged helix repair factor 1)
- PIN1 (peptidylprolyl cis/trans isomerase, NIMA-interacting 1)
- CDK5R2 (cyclin dependent kinase 5 regulatory subunit 2)
- PTPRN (protein tyrosine phosphatase receptor type N)
- SENP3 (SUMO specific peptidase 3)
- FAIM2 (Fas apoptotic inhibitory molecule 2)
- CDH2 (cadherin 2)
- MMP13 (matrix metallopeptidase 13)
- SRC (SRC proto-oncogene, non-receptor tyrosine kinase)
- SIRAL2 (SIR2 antiphage like 2)
- KLHDC3 (kelch domain containing 3)
- OLR1 (oxidized low density lipoprotein receptor 1)
- TCL1B (TCL1 family AKT coactivator B)
- TNFAIP8 (TNF alpha induced protein 8)
- CWC25 (CWC25 spliceosome associated protein)
- YWHAH-AS1 (YWHAH antisense RNA 1)
- PHKG2 (phosphorylase kinase catalytic subunit gamma 2)
- MIR600HG (MIR600 host gene)
- PPP2R3A (protein phosphatase 2 regulatory subunit B''alpha)
- ELAVL4 (ELAV like RNA binding protein 4)
- RXRG (retinoid X receptor gamma)
- EPN2 (epsin 2)
- RASAL1 (RAS protein activator like 1)
- GTF2H3 (general transcription factor IIH subunit 3)
- FKRP (fukutin related protein)
- RUSC1 (RUN and SH3 domain containing 1)
- COL4A5 (collagen type IV alpha 5 chain)
- SCNN1B (sodium channel epithelial 1 subunit beta)
- B9D2 (B9 domain containing 2)
- SPOCK1 (SPARC (osteonectin), cwcv and kazal like domains proteoglycan 1)
- NPAP1 (nuclear pore associated protein 1)
- ASPA (aspartoacylase)
- HSPA12A (heat shock protein family A (Hsp70) member 12A)
- PHLDA3 (pleckstrin homology like domain family A member 3)
- PPP2R5D (protein phosphatase 2 regulatory subunit B'delta)
- KLK12 (kallikrein related peptidase 12)
- DCTN4 (dynactin subunit 4)
- KCNK3 (potassium two pore domain channel subfamily K member 3)
- LRRC37A3 (leucine rich repeat containing 37 member A3)
- THBD (thrombomodulin)
- ERCC4 (ERCC excision repair 4, endonuclease catalytic subunit)
- TNS1 (tensin 1)
- AMPD1 (adenosine monophosphate deaminase 1)
- GJB5 (gap junction protein beta 5)
- PHF24 (PHD finger protein 24)
- FAM163A (family with sequence similarity 163 member A)
- TXNDC9 (thioredoxin domain containing 9)
- MPDU1 (mannose-P-dolichol utilization defect 1)
- KLHL9 (kelch like family member 9)
- HLA-G (major histocompatibility complex, class I, G)
- CYB561 (cytochrome b561)
- SV2C (synaptic vesicle glycoprotein 2C)
- DNM3 (dynamin 3)
- TRMT2B (tRNA methyltransferase 2B)
- GRIA2 (glutamate ionotropic receptor AMPA type subunit 2)
- PITX1 (paired like homeodomain 1)
- TMPRSS11D (transmembrane serine protease 11D)
- TLR3 (toll like receptor 3)
- EML1 (EMAP like 1)
- PHOX2B (paired like homeobox 2B)
- TEAD3 (TEA domain transcription factor 3)
- KCNB1 (potassium voltage-gated channel subfamily B member 1)
- PSG1 (pregnancy specific beta-1-glycoprotein 1)
- SAYSD1 (SAYSVFN motif domain containing 1)
- ABCC9 (ATP binding cassette subfamily C member 9)
- PCDH7 (protocadherin 7)
- ARHGAP35 (Rho GTPase activating protein 35)
